Gene list: RHOC
Organism: Homo sapiens
Source: Harmonizome dataset CM4AI KOLF21J CRISPRi Gene Perturbation Atlas
Set type: gene perturbation
Association: gene-gene perturbation associations by differential expression of gene A following perturbation of gene B
Measurement: gene expression by RNA-seq
ras homolog family member C. This gene encodes a member of the Rho family of small GTPases, which cycle between inactive GDP-bound and active GTP-bound states and function as molecular switches in signal transduction cascades. Rho proteins promote reorganization of the actin cytoskeleton and regulate cell shape, attachment, and motility. The protein encoded by this gene is prenylated at its C-terminus, and localizes to the cytoplasm and plasma membrane. It is thought to be important in cell locomotion. Overexpression of this gene is associated with tumor cell proliferation and metastasis. Multiple alternatively spliced variants, encoding the same protein, have been identified. [provided by RefSeq, Jul 2008] (NCBI Entrez Gene Database, 389)

Increased expression (295):
CAPN11, TXNDC8, TRIM15, GFRA3, TM4SF1, SERPINE3, SERPINE1, TNFSF15, VSTM2A, TMEM100, SLC15A5, CACNA1I, FAM90A1, FETUB, OLIG2, TMEM176B, XDH, FOXD1, ISM2, DPF3, ZNF99, AKAP3, PIGZ, CFHR5, HLF,
UPK3A, STKLD1, CHRND, MS4A4E, FBXL8, VANGL2, XCL2, TUBB8, TTPA, PRSS36, PROC, LGR5, NPIPA7, NPIPA5, BRICD5, CRYGB, STOML1, ATOH1, ADH6, PRDM12, TMC8, C2orf78, MOGAT3, RGPD3, UBE2V2,
GYPE, GPR22, C19orf38, RFPL3, ADGB, ZNF792, BSX, F7, PTGER2, PTGER4, PRODH, TDRD1, OR2AJ1, GSTT2, CATSPERQ, SPATS1, GBP6, SAPCD1, SCEL, MYH2, ADGRG3, PKD2L1, FOXN4, C20orf203, PROZ,
DOK7, OR52E4, GCSAM, IMPG1, NFIX, RIPOR1, SPMIP10, LRRC8C-DT, CSP2, TMEM238L, SERTM2, MINDY4B, MUCL3, TMEM225B, ITPRID1, MINAR2, SMIM38, SQOR, NECTIN4, CAVIN2, GATA3, DLK1, OR2AT4, PTP4A1, CATSPERD,
LDHAL6B, IDO2, ARHGAP9, KCNG2, DSG1, CYP2F1, POLR2J2, RUNDC1, IRF5, CLDN2, POMC, HAPLN1, DMBX1, GPR83, ZAR1L, PABPC1L2A, FGFBP1, PTH, VCX3B, NR0B1, PSMC3IP, GJD2, NPFF, RASAL3, LECT2,
APOBEC4, ADGRG1, COX7C, THEMIS, TRIM7, ALPK1, KCNK7, OTOP2, PEX11G, ABCG8, NIM1K, GRIN1, NLRC3, IP6K3, AMIGO1, CST5, MAGEA2B, EBF3, PRTN3, MC5R, MYH7B, PTGDR, TMIGD3, KIF4B, PDCD1,
FCN3, GABRR2, PAG1, ADGRD1, MORC1, ART1, SV2C, SNX31, LMOD3, TG, MUC16, PLEKHN1, SSC5D, VSTM4, PDZRN4, C20orf144, SERPINI2, RELN, COL9A2, CLEC4G, SCNN1D, UBQLNL, KLHL1, CXCR2, PLA2G12B,
PF4, KLF5, TMEM61, OAZ3, TDRD10, GLT1D1, FAM177B, SIRPD, GJC3, CCDC178, WNT4, LOXL4, C5orf46, SLC22A7, LPA, ZNF641, OR14A2, EIF4E1B, ADAM18, SFTA2, FXYD2, FXYD3, RNASEL, PRSS22, SMCO2,
RAMP3, SLC17A7, EOMES, EPHB3, CYP4B1, NPR3, SPAG6, OR4M2, DNAH1, ZFP36, PCDHAC1, NPAS4, UPP2, DDX4, PLGLB2, SERPINB3, ADIRF, GPR149, CHAT, ACKR2, KCNJ16, SIDT1, LRRC74B, KCNK15, FAM151A,
NELL1, ALLC, GRAPL, ASAH2, GAS2L2, SLC22A9, ARHGAP40, PRR22, STMND1, USP30, HMGCS1, ARV1, RBFOX3, VHL, FEZ2, SERTAD1, BRD3, FKBP8, MAP3K8, SPTBN4, SDR42E2, OAF, CCDC138, CFAP418, CHN1,
NOA1, LSM7, SCOC, KCTD15, ARHGAP17, MYT1, RHBDD1, SMOC1, CD53, CELF2, ASS1, NUDT14, CDH4, UTP6, TESMIN, PABIR1, NLE1, STAG1, DCAF12, SRR, GTPBP6, IARS2, MMAB, FLII, BCL11B,
TNKS, AMMECR1, GFER, MSH2, STX2, CCM2L, H3C12, RCC1L, PSMD8, DRC8, CEP83, TNK2, NOL9, MAN2B1, ZNF814, OTULINL, AP3M2, SYNDIG1, GIT1, OLFML2A

Decreased expression (137):
C6orf52, IL15RA, ABCD1, FGF18, PRAM1, ACHE, PDGFRL, AGT, GAS1, PARS2, PGF, RND3, ZNF442, SCRG1, SAP25, ANGPTL2, TMEM213, H2BC7, PCDH9, TACC2, HAPLN4, CRYGS, CRB3, GRM2, ADAM33,
TET1, PLIN5, IGFL4, RFESD, HNRNPUL1, RAD21L1, ZNF701, PLAAT4, CASTOR1, ADRA2A, DUSP29, ANKRD42-DT, CPXM1, MAP6, MXRA5, COL9A1, UPK1B, FDXACB1, GABRB1, MAN2A2, CA5B, KCNK2, MCHR1, UPK2, EME1,
ACADS, GRM1, MAP6D1, TRIM14, ATP6V1C2, ZNF710, SMIM24, ZSCAN1, DCTN3, SFXN5, BPNT1, PLP1, DDIAS, SLC44A5, RHOC, PER1, LIFR, SLC17A5, AARS2, SLC6A15, DBT, VPS18, MYBL2, AMD1, XRCC6,
ZNF112, COBLL1, RHOF, SPTLC1, BRD9, MARK3, LSM2, RBAK, IVNS1ABP, KCNIP4, EMC6, PCDH18, SHISA9, GNB4, DPH6, TAF15, SPMIP5, THBS3, SCLY, LTO1, NSRP1, BORCS8, EPHB4, WBP1L, FRRS1L,
ASH1L, DPF1, SLC35A1, GALNT4, FRZB, XPO6, TTF2, PUS7, ME2, RUVBL2, ZNF280C, TMOD2, LMO7, DNAJC16, RBM6, NPTN, GRAMD1B, OSBPL2, GYG2, ZNF143, PIAS4, LSG1, NUFIP2, RABEP1, CMTM6,
TINF2, TMEM8B, PSMD7, SEMA6B, C1QTNF4, MCM4, ITPA, SPATA1, GPRIN1, MGME1, PCLAF, FBXO25
